Organism: Homo sapiens
Source: Harmonizome dataset Tahoe Therapeutics Tahoe 100M Perturbation Atlas
Set type: drug perturbation
Association: gene-drug perturbation associations by differential expression of gene following drug perturbation
Measurement: gene expression by RNA-seq

Increased expression (100):
AKAP12, MT2A, MYH9, MAML2, IGFBP1, DST, TMSB10, FRMD5, SAMD4A, LRMDA, EEF2, SPTBN1, ASPH, KRT8, PEG3, HIVEP2, GMDS, NHSL1, VEGFA, FMNL2, ATP10A, IGF1R, RERE, TRIO, OSBPL10,
RNF213, PITPNC1, DSPP, PLCB1, TNS1, SORL1, KRT18, TIMP1, CRIM1, NDRG1, RAD51B, CNKSR3, APLP2, ATXN1, TBC1D22A, LOC112694756, PTTG1IP, CHST15, EML4, NFE2L1, CEP250, FOXP1, HNRNPU, CLTB, UTRN,
RPL3, GRB10, FAM107B, AGAP1, SRGAP1, SORBS1, ANKRD11, EHBP1, APOE, MSI2, TBC1D8, MAGI2, SPSB1, KYNU, STAT1, HNRNPH1, PDLIM5, FAT1, NONO, SOX5, ITCH, DOCK4, DCBLD2, PTPRN2, SRRM2,
MACF1, MT1X, COL27A1, UBA1, MAP4K4, CALR, CCNY, FARP1, TNIP1, ADD3, SMAD3, CSGALNACT1, RPH3AL, PLA2G2A, CAP1, GSE1, RNF216, HDAC4, NCOR2, ARID1B, SPATS2L, MATN3, PLEKHA7, HNRNPA3, DOCK5

Decreased expression (100):
- SERPINA1 (serpin family A member 1)
- APOB (apolipoprotein B)
- ERRFI1 (ERBB receptor feedback inhibitor 1)
- ITGA2 (integrin subunit alpha 2)
- GAPDH (glyceraldehyde-3-phosphate dehydrogenase)
- FN1 (fibronectin 1)
- ITGAV (integrin subunit alpha V)
- GPAM (glycerol-3-phosphate acyltransferase, mitochondrial)
- SLC6A14 (solute carrier family 6 member 14)
- CCL20 (C-C motif chemokine ligand 20)
- SLC38A2 (solute carrier family 38 member 2)
- C3 (complement C3)
- ACSL4 (acyl-CoA synthetase long chain family member 4)
- IGF2 (insulin like growth factor 2)
- GPC3 (glypican 3)
- FNDC3B (fibronectin type III domain containing 3B)
- RPS8 (ribosomal protein S8)
- HSPD1 (heat shock protein family D (Hsp60) member 1)
- MAN1A1 (mannosidase alpha class 1A member 1)
- LRRTM4 (leucine rich repeat transmembrane neuronal 4)
- EGR1 (early growth response 1)
- VCL (vinculin)
- SMURF2 (SMAD specific E3 ubiquitin protein ligase 2)
- PABPC1 (poly(A) binding protein cytoplasmic 1)
- TM9SF3 (transmembrane 9 superfamily member 3)
- SCD (stearoyl-CoA desaturase)
- FTH1 (ferritin heavy chain 1)
- RPS12 (ribosomal protein S12)
- PTBP3 (polypyrimidine tract binding protein 3)
- PHF3 (PHD finger protein 3)
- YME1L1 (YME1 like 1 ATPase)
- ERO1A (endoplasmic reticulum oxidoreductase 1 alpha)
- FBF1 (Fas binding factor 1)
- TM4SF1 (transmembrane 4 L six family member 1)
- ELL2 (elongation factor for RNA polymerase II 2)
- RPLP1 (ribosomal protein lateral stalk subunit P1)
- ARID2 (AT-rich interaction domain 2)
- MRTFA (myocardin related transcription factor A)
- MAP3K2 (mitogen-activated protein kinase kinase kinase 2)
- GOLGA4 (golgin A4)
- VMP1 (vacuole membrane protein 1)
- TRIM26 (tripartite motif containing 26)
- JMJD1C (jumonji domain containing 1C)
- EPS8 (EGFR pathway substrate 8, signaling adaptor)
- RPL34 (ribosomal protein L34)
- GDF15 (growth differentiation factor 15)
- TNFAIP3 (TNF alpha induced protein 3)
- TGFBI (transforming growth factor beta induced)
- PTPN12 (protein tyrosine phosphatase non-receptor type 12)
- RPL37A (ribosomal protein L37a)
- ITGB1 (integrin subunit beta 1)
- DLC1 (DLC1 Rho GTPase activating protein)
- MBNL3 (muscleblind like splicing regulator 3)
- ZNF644 (zinc finger protein 644)
- RPS6 (ribosomal protein S6)
- TPT1 (tumor protein, translationally-controlled 1)
- DENND4A (DENN domain containing 4A)
- EXT1 (exostosin glycosyltransferase 1)
- RPS2 (ribosomal protein S2)
- KIF5B (kinesin family member 5B)
- RALGAPA2 (Ral GTPase activating protein catalytic subunit alpha 2)
- STAU1 (staufen double-stranded RNA binding protein 1)
- FNDC3A (fibronectin type III domain containing 3A)
- GBE1 (1,4-alpha-glucan branching enzyme 1)
- MYO1E (myosin IE)
- PUM2 (pumilio RNA binding family member 2)
- RPS5 (ribosomal protein S5)
- HIF1A (hypoxia inducible factor 1 subunit alpha)
- EPAS1 (endothelial PAS domain protein 1)
- FAM135A (family with sequence similarity 135 member A)
- ARID4B (AT-rich interaction domain 4B)
- PLIN2 (perilipin 2)
- UBC (ubiquitin C)
- TOP1 (DNA topoisomerase I)
- WAC (WW domain containing adaptor with coiled-coil)
- BAIAP2L1 (BAR/IMD domain containing adaptor protein 2 like 1)
- PNRC1 (proline rich nuclear receptor coactivator 1)
- A2M (alpha-2-macroglobulin)
- RBM25 (RNA binding motif protein 25)
- SHOC2 (SHOC2 leucine rich repeat scaffold protein)
- RPL39 (ribosomal protein L39)
- ARHGEF18 (Rho/Rac guanine nucleotide exchange factor 18)
- RPS14 (ribosomal protein S14)
- ABCA5 (ATP binding cassette subfamily A member 5)
- MED13L (mediator complex subunit 13L)
- AFF4 (ALF transcription elongation factor 4)
- RPS20 (ribosomal protein S20)
- CAMTA1 (calmodulin binding transcription activator 1)
- MKLN1 (muskelin 1)
- CDKAL1 (CDKAL1 threonylcarbamoyladenosine tRNA methylthiotransferase)
- RPLP0 (ribosomal protein lateral stalk subunit P0)
- ANXA5 (annexin A5)
- PAPOLA (poly(A) polymerase alpha)
- NKD1 (NKD inhibitor of Wnt signaling pathway 1)
- ARIH1 (ariadne RBR E3 ubiquitin protein ligase 1)
- HMGA1 (high mobility group AT-hook 1)
- PSME4 (proteasome activator subunit 4)
- TLK1 (tousled like kinase 1)
- KPNA4 (karyopherin subunit alpha 4)
- STK17A (serine/threonine kinase 17a)

Gene set: Riluzole hydrochloride_HepG2/C3A
Riluzole hydrochloride perturbation in HepG2/C3A cell line (Tahoe Therapeutics)
